CRCGN015_HEPG2_48H:D13
Homo sapiens, Harmonizome dataset Carcinogenome Chemical Perturbation Carcinogenicity Signatures

1,1,1-trichloroethane, technical grade 98.44 um perturbation at 48 h in HEPG2 (Carcinogenome)

Set type: small molecule perturbation
Association: gene-small molecule perturbation associations by differential expression of gene following small molecule perturbation
Measurement: gene expression by L1000 assay

Increased expression (6):
ANO10, SCRN1, MYLK, GNAI1, IGF1R, CHEK2

Decreased expression (8):
DERA, RAI14, FASTKD5, PSMD10, SLC5A6, FAIM, ZDHHC11B, MT1X
